Organism: Homo sapiens
Source: Enrichr library Sciplex Drug Perturbation Signatures 2025
Set type: genes differentially expressed after treatment with a drug or compound
Resource: https://jaspar.elixir.no/

Up-regulated or higher (499):
ABCA3, ABCB10, ABHD5, ABRAXAS1, ACBD3, ACER3, ACSM3, ACVR1, ADAMTS6, ADD1, ADD2, ADD3, ADNP, AGO2, AGPAT4, AGTPBP1, AIFM1, AKAP8L, ALAS1, ALAS2, AMBRA1, AMMECR1, ANK1, ANKRD12, ANKRD17,
ANKRD27, ANO10, ANTXR2, APOBEC3C, APOOL, APTX, ARHGAP11A, ARHGEF11, ARID3A, ASAH1, ASAP1, ASH1L, ATAD2, ATP11B, ATP1B3, ATP6V1A, ATXN7L1, BAZ2B, BCAS3, BICRAL, BLVRB, BMPR2, BSG, BTF3L4, CA8,
CADM2, CALB1, CALCOCO2, CALR, CAMKMT, CCAR1, CCDC32, CCS, CCT2, CD2AP, CD46, CD53, CDC27, CDC42SE2, CDYL, CELSR2, CEP290, CHCHD3, CHPT1, CIZ1, CLCN3, CLIP1, CLSTN1, CLTC, CMC4,
CNNM2, CNOT10, CNTNAP2, COL18A1, COPA, CPEB4, CPQ, CR1L, CREB1, CREB3L2, CRPPA, CTSB, CUL4A, CUL5, CYBRD1, CYSTM1, DCAF6, DCUN1D1, DENND1B, DENND4A, DHDDS, DLG1, DNAJB6, DNAJC6, DNM2,
DOCK9, DSC3, ECI2, EEF2K, EEIG2, EIF2AK1, EIF3A, EIF3K, ELF2, ELP4, EMC3, EP400, EPB41, EPC2, ERMAP, ERMP1, ESPN, ESYT2, EZH1, EZR, FAM114A1, FAM193A, FAXDC2, FBH1, FBXL17,
FBXL20, FBXO34, FDFT1, FGD6, FLOT2, FNDC3A, FOXK1, FOXO3, FOXP1, FRRS1, GALK2, GALNT2, GALNT6, GAPVD1, GNB1, GOLGA1, GOLGA2, GOLGA4, GPBP1L1, GPR107, GTF2IRD1, GTF3C2, GYPB, GYPC, GYPE,
HBA1, HBA2, HBE1, HBG1, HBG2, HBZ, HEATR5B, HECTD4, HEMGN, HERC1, HERC4, HIP1, HIRA, HNRNPD, HOOK3, HS3ST3A1, HSDL2, HYOU1, ICA1, IDE, IFNAR1, IGSF1, IGSF3, IKZF1, IL1R1,
IL27RA, ILRUN, INVS, ITCH, JAK2, JARID2, JUP, KANSL1, KAT2B, KCNT2, KDM2A, KDM3B, KDM4B, KDM6A, KEL, KIAA1328, KIAA1958, KIF1B, KLF1, KLHDC10, KLHL18, KMT2C, KMT2D, KMT5B, KRIT1,
LARP1, LASP1, LCLAT1, LCORL, LDAH, LGR4, LIMK2, LMAN1, LMBR1, LMBRD1, LONP2, LPCAT3, LRCH3, LRRC7, LTAP1, LTBP1, MACO1, MAN2A1, MAP3K2, MAP3K20, MAP4K3, MAPK14, MBD5, MBTD1, MCF2L2,
MEIS2, METAP1, MFHAS1, MFSD2B, MICU1, MIGA2, MINDY2, MMAB, MMS22L, MOB1B, MON2, MRPS25, MSH3, MSI2, MTDH, MTHFR, MTR, MTREX, MVD, MYL4, MYLK3, MYO18A, MYO18B, MYO1E, N4BP2L2,
NCAM2, NCOA1, NCOA2, NCOR1, NDC80, NEBL, NEK7, NEMF, NHLRC3, NIPSNAP2, NLK, NLRP1, NMU, NPL, NR2C2, NRDC, NSD3, OAT, OAZ1, OGA, OGT, ORC3, OSBP2, OSBPL6, PAAF1,
PABPC1, PAFAH1B1, PAN3, PAPOLA, PARD3B, PCCB, PCM1, PCNT, PCSK6, PCYT1A, PDE3B, PDSS2, PFKFB4, PHKB, PHYKPL, PIAS1, PICALM, PIGB, PIGU, PIKFYVE, PITX1, PKIB, PKN2, PLCD1, PLD3,
PMEPA1, PNPLA8, POFUT4, POLA2, POLK, POU6F2, PPARA, PPFIA1, PPIB, PPIL2, PPM1H, PPP2R5C, PPP4R3B, PPP6R2, PRIM2, PRKN, PRPF40B, PTGES2, PTH2R, PTPRJ, QPRT, R3HDM2, RAB11FIP1, RAB3IP, RABGAP1L,
RAP1GAP, RAPGEF2, RB1, RBM12B, RBM20, RBM5, RC3H1, RC3H2, RECQL5, RELN, RFX7, RHAG, RHBDD1, RHCE, RHD, RHOT1, RHPN2, RIPOR3, RLF, RNF138, RNF168, RNF213, RNF216, RNF217, ROCK2,
RORA, RPL12, RPL32, RPLP0, RPLP1, RPRD1A, RPRD1B, RPRD2, RPS6KC1, RSF1, RSRP1, RUSF1, SACK1A, SCAI, SCAP, SCAPER, SCFD1, SDCCAG8, SEC23A, SEL1L3, SEM1, SEMA3A, SEMA4B, SEPTIN6, SETD5,
SFT2D2, SFTPA2, SFXN5, SGMS1, SHLD1, SHTN1, SLC11A2, SLC17A5, SLC22A23, SLC22A4, SLC25A17, SLC25A21, SLC25A37, SLC27A2, SLC2A1, SLC30A10, SLC38A9, SLC39A11, SLC4A1, SLCO1A2, SLF1, SLX4IP, SMAD2, SNAP29, SNX29,
SNX8, SOD2, SORCS1, SORD, SOS1, SPAST, SPATS2, SPECC1, SPOPL, SPTA1, SPTB, SREBF2, SRSF4, SSH1, ST3GAL2, ST3GAL5, ST6GALNAC1, ST8SIA6, STAU2, STIL, STIM1, STK24, STX5, SUMF1, SYDE2,
TAB2, TANGO2, TAPBP, TATDN3, TBC1D22A, TBC1D5, TBC1D8, TCF7L2, TEAD1, TENM1, TESC, TET1, TET3, TFCP2, TFDP2, TFR2, TFRC, TGFBR3, THOC1, THRB, TLK1, TLK2, TM7SF3, TMC6, TMEM135,
TMEM164, TMEM209, TMEM223, TMEM245, TMEM63B, TMOD1, TMOD3, TNKS, TNRC18, TRA2A, TRIM33, TRIM56, TRNAU1AP, TRRAP, TSC22D2, TSPAN32, TTC3, TUSC3, TXNDC11, TXNIP, UBA3, UBAC1, UBAP2, UBE2H, UBE2N,
UBE2O, UBE4B, UBN2, UBR3, UBTF, USP24, VCP, VPS13B, VPS13D, VPS41, WAC, WRN, WSB1, XRN1, YJU2B, YME1L1, YWHAZ, ZDHHC17, ZFC3H1, ZNF274, ZNF431, ZNF586, ZNF609, ZNF782

Down-regulated or lower (498):
AAK1, ABCF1, ABHD2, ABL1, ACACA, ACAP2, ACBD6, ACSL4, ACTR3, ADAMTS14, ADAMTS3, ADGRB3, ADGRV1, AFF1, AFG2A, AGAP1, AHCTF1, AHCYL1, AHI1, AIG1, ALDH1A2, ANGPT1, ANK3, ANKIB1, ANLN,
APBA2, APLP2, ARHGAP18, ARHGAP21, ARHGAP24, ARHGAP6, ARHGEF2, ARID2, ARID4B, ARIH1, ARL15, ASPH, ASPM, ATG5, ATG7, ATP2A3, ATXN2, B4GALT5, BAZ1B, BCAT1, BCL2L1, BCOR, BMP2K, BRAF, BRIP1,
CAP1, CAPN2, CARD11, CATSPERB, CAVIN1, CBFA2T2, CBFA2T3, CBL, CCNY, CCT4, CCT5, CDC14A, CDC42BPA, CDCP1, CDK12, CDKAL1, CELF1, CELF2, CENPP, CEP85L, CFAP161, CFDP1, CFLAR, CHD4, CHD7,
CHD9, CHORDC1, CLIC1, CMBL, CMIP, CMSS1, CNKSR3, CNST, COA7, CORO2A, CSDE1, CSE1L, CSNK2A2, CSTPP1, CTSC, DARS1, DCAF10, DCHS2, DDX10, DDX18, DDX50, DDX56, DENND1A, DHX15, DHX9,
DIAPH1, DIDO1, DIP2B, DNAJC1, DNAJC11, DNAJC5, DNAJC9, DNMT1, DOCK11, DPY19L3, DPY19L4, DYRK1A, E2F3, ECD, ECE1, ECPAS, EDARADD, EEA1, EGFL7, EGLN3, EIF2S3, EIF3I, EIF4E, EIF4G1, EIF4G3,
EIF5B, ELOF1, ELOVL6, EML4, ENO1, ERICH1, ESYT1, ETV6, EVL, EYA3, FAF1, FAM13B, FAM168B, FAM3C, FANCD2, FBXL13, FBXO28, FBXW7, FGF13, FLNA, FOXK2, FTL, FUBP1, FYB1, GABRE,
GALNT15, GAPDH, GART, GATA2, GATAD2A, GATAD2B, GBE1, GFOD1, GLUL, GMDS, GNA12, GNAQ, GNAS, GNPDA1, GPD2, GSE1, H2BC8, H3-3B, H4C8, HAT1, HDAC7, HEATR1, HEPH, HLCS, HMBOX1,
HMGA1, HNRNPF, HNRNPU, HNRNPUL1, HPCAL1, HSP90AA1, HSP90AB1, HSP90B1, HSPA5, HSPA8, HYCC2, IARS1, IFT88, IGF1R, IGF2BP3, ILF3, IMMP2L, INO80, INPP4A, INTS4, IPO7, IQGAP1, ITGB5, ITPR1, JMJD1C,
JUND, KAZN, KCNQ5, KHDRBS1, KIF13A, KIF14, KIF21A, KIF2A, KIFC3, KNL1, KPNB1, KRT18, KRT19, KRT8, KSR1, LAPTM4B, LAPTM5, LARP4, LDHA, LDLR, LDLRAD3, LIMS1, LIN28B, LLGL2, LOC112694756,
LRP12, LRP8, LRRC8B, LUC7L, LYN, MACF1, MAD1L1, MADD, MAML2, MAP3K14, MAP3K5, MAP4K4, MAPKAP1, MARCHF3, MARCHF6, MARCHF7, MAST2, MAST4, MBNL1, MBOAT7, MCAM, MCM10, MCPH1, MCU, MDN1,
MED13, MED15, MED27, MEF2C, METTL8, MFGE8, MFSD12, MGA, MGAT5, MICAL2, MPHOSPH9, MRPL13, MSN, MTCL2, MTHFD1L, MTX2, MUSK, MYADM, MYB, MYO3B, MYSM1, NAA15, NARS2, NASP, NAV1,
NCKAP1, NCOA3, NDC1, NF1, NFAT5, NFATC3, NFE2L2, NFIA, NFX1, NIBAN1, NOC2L, NOL10, NOP58, NQO2, NR2F2, NR3C1, NR6A1, NSMAF, NSRP1, NUMB, NUP210, NUP214, OLA1, OSBPL3, P2RX1,
PA2G4, PARP1, PDCD11, PDLIM5, PHC3, PI4KA, PIK3CB, PKP4, PLCL1, PLIN3, POLR1A, PPARGC1B, PPM1E, PPM1F, PPP1R9B, PPP4R1, PRKCA, PRKCB, PRKDC, PRPF38B, PRRC2C, PSMA4, PSMB2, PTBP2, PTGES3,
PTMA, PTPN12, PTPN7, PUM2, PUS7, QSER1, R3HDM1, RAB31, RABGAP1, RACK1, RAP1B, RBM15, RBMX, RBPJ, RCOR1, RERE, RFWD3, RFX2, RHOBTB3, RHOH, RNF169, RNF24, RNF38, RNF4, RPAP2,
RPL29, RPL30, RPL7A, RPN2, RPS29, RPS5, RPS6, RSRC1, RTN3, RTN4, RUNX1, RUSC2, RUVBL2, RYBP, SAE1, SAMD4A, SAMSN1, SATB2, SCAF4, SCAF8, SCARB1, SCFD2, SDHB, SELENOF, SERBP1,
SFMBT2, SH2B3, SH3D19, SIK2, SIPA1L1, SLC12A2, SLC19A1, SLC20A1, SLC25A12, SLC25A33, SLC2A3, SLC31A1, SLC38A1, SLC3A2, SLC6A6, SLCO2B1, SLMAP, SMAD3, SMAP2, SMARCA4, SMCHD1, SMG1, SMYD3, SNX9, SORBS1,
SOX6, SPATS2L, SPIDR, SPRED1, SPRED2, SPTBN1, SRPK1, SRRM1, SRRM2, SRRT, SSBP2, SSR1, ST6GAL1, STAT3, STAT5A, STK40, STON2, STRIP2, STT3B, STXBP5, SUSD6, SUZ12, SYNCRIP, SYNJ2, SYTL2,
TAF2, TALDO1, TAOK3, TBL1X, TCERG1, TCP1, TFPI, THADA, THSD4, TIMM13, TIMP1, TLN1, TMEM116, TNFAIP8, TNIK, TNPO1, TNPO2, TOP1, TOX4, TPI1, TPM3, TPR, TPST2, TPX2, TRIT1,
TRPC1, TRPC4AP, TTC7B, TYK2, UBA6, UBAC2, UBB, UBC, UBE2G2, UBE3D, UBR5, UNC13D, UQCRH, URB1, USO1, USP20, USP3, USP47, USP48, USP6NL, VASP, VCL, VIM, VKORC1L1, VPS72,
VTA1, WDR44, WDR70, XKR3, XPO6, XPR1, YARS1, YDJC, YES1, YIF1B, YLPM1, ZC3H12C, ZC3H18, ZDHHC14, ZDHHC5, ZEB2, ZFR, ZMYM4, ZMYND8, ZNF407, ZNF451, ZRANB3, ZSCAN5A

Set: K562 TRAMETINIB 1ΜM 24H
